Organism: Homo sapiens
Source: Enrichr library L1000 Kinase and GPCR Perturbations
Set type: genes differentially expressed after knockdown, knockout, mutation or overexpression of the named gene
Resource: https://clue.io/

Up-regulated or higher (300):
AAK1, ACKR5, ACR, ACTG1, ADCY9, ADGRB3, ADPRH, AFF4, ANKS1B, AP4E1, ARFGEF2, ARHGEF11, ARK2N, ART1, ASB4, ASCL3, ATXN3L, ATXN8OS, AVPR1A, BAIAP2, BPNT1, BRDT, BTG4, BTN2A3P, BTRC,
CASP10, CASS4, CCDC144A, CCDC9, CCR4, CDKL5, CEACAM4, CERNA1, CHRNB3, CHRNB4, CLOCK, CLTCL1, CMKLR2, CNTNAP3B, COL19A1, CPLANE1, CSHL1, CTAGE11P, CYLC1, CYLC2, CYSLTR1, DBT, DIAPH2-AS1, DLGAP2, DNAJC17,
DOCK5, DOK3, DRD3, DUSP21, EDA, EEA1, EEF1B2, EFR3B, EPB41, EPB41L5, EPHA5, ERCC4, FAM135A, FAM13C, FAM186A, FAM76A, FCGR1A, FFAR3, FGF21, FKRP, FLJ21369, FOXD3, FOXI1, FOXN3-AS2, FSCN3,
FTL, GABRA4, GAD2, GAS8-AS1, GCKR, GCM2, GCNT4, GH2, GJB4, GK2, GML, GNAT2, GNRHR, GOSR2, GPX5, GRIK3, GRIP2, GSG1, GUCY2D, GUCY2F, H2BC17, HCN4, HESX1, HFE, HIC2,
HLA-DOA, HMGXB4, HOXA6, HR44, HRH4, HSPA1L, HTR1A, IDH1, IFNA8, IFNAR1, INSL6, IVD, JAK3, KCNA2, KCNK13, KCNV1, KIAA1654, KLHL35, KRT38, KRTAP4-7, KRTAP9-9, LALBA, LATS1, LCOR, LINC00474,
LINC00574, LINC00588, LINC00837, LINC01587, LOC100093698, LOC100127886, LOC100131510, LOC100505960, LOC647070, LOC92249, LRIG2, LRRTM4, MAGEC3, MAS1, MAU2, MCF2L2, MCPH1, MED9, MGC13053, MIER2, MINDY2, MORC1, MSH4, MSR1, MTMR3,
MTMR7, MTNR1B, MTRF1L, MUSK, NAG18, NF2, NFE2L2, NGDN, NOL12, NOS1, NOX3, NPY2R, NXPH3, OGFR, OPRK1, OR10C1, OR10H2, OR11A1, OR1A2, OR1E1, OR2B2, OR2B6, OR2J2, OR2J3, OR2W1,
OR7E87P, P2RY1, PAK5, PAPOLB, PARD6B, PAX4, PAX7, PCDHGA1, PDE12, PDE4A, PDE6C, PDPR, PHAF1, PHF14, PHF2, PLEKHH3, PLSCR2, PPARA, PPBPP2, PPEF2, PPIA, PPIAL4A, PPP6R2, PQBP1, PRAMEF10,
PRDM10, PRO2964, PRPS1L1, PRX, PSG1, PYGO1, RARS2, RAVER2, RBBP5, RBM48, RBMXL2, RCVRN, RNF185, RNF31, RPS14, RYR2, SCAND2P, SCN11A, SCN8A, SCRT1, SEMA7A, SH2D3C, SIGLEC9, SKIL, SLC25A30,
SLC25A5, SLC25A6, SLC4A10, SLC66A3, SLC7A4, SLC8A1, SMG1, SMIM2, SP4, SPAM1, SPIN2A, SPO11, SPTLC3, SRY, SSUH2, SSX7, STAM2, STAMBPL1, STARD8, STAT2, SUPT7L, SYCE1L, SYNGR1, TAS2R16, TAS2R3,
TEX12, TEX15, TEX41, TFIP11, TMEM74B, TRD, TRPC3, TRPC5, TRPM1, TSBP1, TSKS, TTC22, TTC38, TTTY2, TULP2, UBC, UBQLN3, ULK4, UNC119, USP22, UTF1, VENTXP1, WNT6, XCR1, ZBTB40,
ZKSCAN8, ZNF132, ZNF154, ZNF157, ZNF225, ZNF234, ZNF280A, ZNF287, ZNF343, ZNF355P, ZNF362, ZNF407, ZNF44, ZNF442, ZNF480, ZNF492, ZNF549, ZNF614, ZNF674, ZNF695, ZNF749, ZNF780B, ZNF81, ZNF816, ZSCAN32

Down-regulated or lower (300):
ABCD4, ABO, ACAP1, ACD, ACOT11, ADAMTS13, AGAP2, AKIRIN2-AS1, ALOX12B, ALX3, AMBN, AMN, ANGEL1, ANKRD26, ANKRD53, AP4M1, APBB2, ARL3, ARL6IP4, ARMCX4, ASAP2, ASH1L, ASIC2, ATP2B3, AVPR2,
B3GALT1, B4GALT7, B9D1, BMP8A, BRF1, BUD31, C13ORF41, C3orf36, CACNA1I, CACNB1, CACNG5, CADM4, CAMKMT, CCDC33, CCL1, CCL24, CCZ1, CDK13, CEBPE, CEMP1, CHD7, CHRNA4, CHRNB2, CLDN14, CLPS,
CNGB1, COL4A3, COLQ, COX11, CRACDL, CRYGB, CRYGC, CSF1, CSNK1E, CUEDC2, DCAF13, DCLK2, DDX50, DENR, DGCR6L, DNAH6, DNAH7, DNAH9, DNAI1, DNAI7, DNAJB12, DPY19L1P1, ECE2, ELP1, ENTPD2,
EPO, ERC2-IT1, ETV3, FABP2, FAM120A, FAM182B, FANCC, FCN2, FETUB, FGF22, FHL3, FLJ11710, FLT4, FOXJ1, FOXP3, FSTL4, GABRR2, GAPDH, GEMIN7, GIPR, GJA8, GOLGA2P5, GP6, GPR32, GPR45,
GRIK4, GUCY2C, HAPLN2, HGC6.3, HLCS, HNF1A, HNRNPA2B1, HOXB3, HOXD9, HRH3, HSDL2, ICMT, ID2B, IGHG1, IHH, IL13, IL5RA, IL9R, IMPG2, IPO9, IQCC, IQCK, IRS4, ITFG2, ITPK1,
JPH2, KAT8, KCNA10, KCNA4, KCNAB3, KCNH1, KCNIP2, KCNJ5, KCNK7, KCNQ1, KCNQ3, KIAA0509, KIAA0586, KIF1C, KIF25, KLF17P1, KLHL23, KLK14, KRT3, KRT84, KRT9, KRTAP5-9, LINC01558, LINC02249, LOC100131825,
LOC100287483, LOC100294145, LOC100507284, LOC399904, LOC400084, LOC729164, LOC79999, LOC80054, LRCH4, LRP2BP, LRRN2, MAG, MAST2, MATN1, MBL1P, MBOAT7, MED14, MED27, MKRN2, MKRN3, MMP25, MNMIP1, MROH9, MSH3, MSI1,
MTFR1, MTMR10, MYF5, MYOD1, NDUFAF5, NECTIN1, NEU2, NGB, NUMB, NUP188, OR1F2P, OR1G1, OR2H2, OR7E19P, OSM, OTUD7B, PBOV1, PDE6A, PDX1, PHLDB1, PKD1L1-AS1, PLA2R1, PLAAT2, PLCB2, PNMA3,
POLG, PPFIA1, PPIEL, PRDM1, PRDM13, PRDM9, PREX2, PRKAA2, PRSS53, PSPN, PTGDR2, PTMA, RAB40AL, RAD23B, RBM17, RBP3, RCE1, REEP2, REM1, RFX3, RGS6, RHO, RIN1, ROM1, RPL13,
RPL22, RPL28, RPL5, RWDD1, S100A5, SELPLG, SEMA6B, SEMA6C, SERGEF, SIGLEC8, SIRPG, SIX6, SLC12A4, SLC18A3, SLC26A1, SLC34A1, SLC75A1, SLC9A3, SLC9A5, SNTB2, SPAG8, SPEF1, SQLE, SRPK1, SULT1E1,
SYNJ2, SYT5, TAAR5, TADA3, TAFAZZIN, TBC1D29P, TBX4, TBX6, TCP10L3, TECPR2, TEDAR, TEX13B, THAP3, TLX1, TLX2, TMEM94, TNFRSF4, TOMM40, TP53BP2, TPT1, TRAPPC9, TRBV10-2, TRIM15, TRMT61A, TRO,
TSPY1, TTLL5, TUBA4B, TUBB7P, TUT1, UQCRB, USP49, VPS45, VSX1, WAPL, WAS, WASHC5, WDR4, WNT8B, WRNIP1, XRCC5, YIF1B, YY1, ZDHHC18, ZIC4, ZMYND10, ZNF3, ZNF440, ZNF444, ZNF484

Set: MAP3K14 knockdown 96h MCF7
